# PHA-665752

Organism: Homo sapiens
Source: Enrichr library LINCS L1000 Chem Pert Consensus Sigs
Set type: genes differentially expressed after treatment with a drug or compound
Resource: https://maayanlab.cloud/sigcom-lincs/#/Download

Up-regulated or higher (249):
ACACA, ACAT2, ACSL3, ADM, ADO, ADRB2, AKAP12, ALCAM, ALDOC, AMIGO2, ANK2, ANXA2, ATP6V0B, BAZ1A, BHLHE40, BHLHE41, BICC1, BIRC3, CAST, CBR3, CCL2, CCL20, CCNE2, CD44, CD81,
CD9, CEACAM5, CEBPA, CH25H, CHN1, CIB1, COL10A1, COL14A1, COL16A1, CRYBG1, CSGALNACT2, CSTA, CXCL2, CXCL8, CYP1B1, CYP4B1, CYP51A1, DDIT4, DDX3Y, DHCR24, DHCR7, DHRS2, DKK3, DLK1, DNAJC6,
DUSP4, DZIP1, EBP, EEF1A2, EIF1AY, ELOVL1, ELOVL6, EMP3, ENO2, ERG28, EXOSC4, FABP6, FABP7, FADS1, FADS2, FADS3, FASN, FBP1, FDFT1, FDPS, FHOD3, FKBP4, FOSL1, GDF15, GINS3,
GOLT1B, GPI, GPM6B, GPNMB, GPRC5A, GPX2, GREM1, GRINA, GSDME, GSPT2, GTPBP8, HEPH, HILPDA, HMGCR, HMGCS1, HMOX1, HSD17B7, HSPA8, ICAM1, ID3, IDI1, IER3, IFI44, INHBA, INSIG1,
ISG20, ISLR, KCNJ16, KDM5D, KIAA0753, KLF6, KRT15, KRT19, KRT7, LAMB3, LAMC2, LDLR, LGALS1, LGALS3, LIMCH1, LIPG, LMCD1, LPAR1, LPIN1, LPXN, LRP4, LRP8, LSS, LTBP1, LTBP2,
MAGEA1, MAGEA12, MAGEA3, MAGEA6, MAL, MDK, ME1, MICALL2, MID1IP1, MME, MPO, MSMB, MSMO1, MT1F, MT1G, MT1H, MT1HL1, MT1X, MTMR11, MX1, MX2, MYBPC1, NAV3, NDN, NDNF,
NEBL, NETO2, NMI, NSDHL, NT5E, NTRK2, ORC1, PACSIN3, PDGFC, PDGFRL, PDLIM4, PENK, PFKFB3, PFKP, PHLDA1, PHLDA2, PHYH, PIR, PLA2G4A, PLIN2, PLPP3, PMEPA1, PNPLA3, POPDC3, POU2AF1,
PRRG1, PRSS12, PSAP, PTGER4, PTHLH, PTPRM, PTX3, QPCT, RBM34, RDH11, RELB, RFC5, RGS20, RND3, RPP38, RPS4Y1, RRAD, RRM2, RUNX1, SAMD4A, SC5D, SCD, SDC4, SERPINA1, SERPINE2,
SFRP1, SFRP4, SGCE, SLC2A6, SLC39A4, SLC43A3, SLC6A8, SMAD3, SNAPC1, SOAT1, SPOCK1, SPP1, SPRY2, SQLE, SRPX, SSPN, SULF1, TACC2, TACSTD2, TBX3, TCEAL9, TCIRG1, TFAP2C, TFF3, THBS1,
THBS2, TKT, TLR4, TMEM165, TMEM243, TMEM97, TNFAIP8, TRIB3, TRIM38, TSPYL5, TXNDC9, UPP1, VAT1, VCAN, VDR, VEGFC, WASHC4, WEE1, WNT5A, ZEB2, ZFP36L2, ZNF185, ZNF267, ZNF557

Down-regulated or lower (242):
A2M, AAMDC, ABCA1, ABCD3, ABCG1, ACTC1, ADA2, ADAM28, AGAP1, AIF1, AK1, ALDH2, ALG8, ALOX5AP, AMZ2, AQP1, AQP3, ARHGAP44, ARHGEF12, ATP2B4, ATP2C1, ATP6V0E2, AURKA, BAG3, BCHE,
BECN1, BTBD3, C1QA, C1QB, C2, CA2, CAB39, CACNA1A, CCNB1, CD14, CD163, CD200, CD300A, CD53, CD8A, CD93, CDKN2A, CENPE, CGA, CHAC1, CHMP3, CITED2, CKLF, CLEC2B, CLIC4,
CMTR1, COL18A1, COL1A2, COL3A1, COX17, CP, CPVL, CRNKL1, CRYAB, CTSV, CXCL14, CXCL9, CYTH4, DEPDC1, DHFR, DNAJC12, DSP, E2F2, ECI2, EEF2, EHF, EHMT2, ENPP1, EPCAM, EPHA4,
ERBB3, FAM3C, FBXW2, FCER1A, FCER1G, FCGBP, FCGR2A, FGF9, FGL2, FOXF1, FOXG1, FOXO4, FRS2, GIMAP6, GJA1, GLO1, GLUL, GNAS, GNG10, GNLY, GPX3, GZMA, GZMB, HDAC1, HLA-DMB,
HLA-DPA1, HLA-DPB1, HLA-DQA1, HLA-DQB1, HLTF, HNRNPH2, HP, HPGDS, IDH3B, IDO1, IFITM1, IFITM2, IFITM3, IMPA2, INPPL1, IQGAP2, ITGA6, ITGAM, ITM2A, JAK1, JUP, KIF1B, KIF20A, KLHDC10, KLK10,
KLK5, KLK7, KLRK1, KRT10, KRT2, LAMA4, LAMB1, LAPTM4B, LCN2, LGALS8, LPL, LSM5, LST1, MAP7, MEF2C, METTL5, MINDY1, MS4A4A, MXRA7, NDUFA8, NDUFB6, NEO1, NKX2-2, NPM3, NPTX2,
NSG1, OARD1, OLFML2A, P2RY14, PAPOLA, PAX6, PCNA, PDCD4, PDHX, PDLIM3, PERP, PI3, PIK3R3, PLCB3, PLEK, PLS3, POLR2L, PPP1CC, PPP2R5C, PRC1, PRF1, PRKAR2B, PRKCB, PSMD10, PTGER3,
PTTG1, RAB14, RAB25, RAD23B, RBL2, RBP1, RBPMS, RCN2, REEP1, RERE, REXO2, RGS2, RNASE1, RNASE6, RNF167, RPL36, RSU1, RTF2, S100A7, S100A8, S100A9, SAMSN1, SCGN, SELENOP, SERPING1,
SH3BP4, SLC1A3, SLC25A14, SLC26A2, SLC46A3, SLPI, SORBS1, SOX11, SPARCL1, SPIN1, SPINK2, SPON1, SPOP, SPRY1, SRP9, STAB1, STAP1, TADA3, TAF9B, TARP, TBC1D16, TBL1X, TFPI2, TIAM1, TMEM176A,
TMEM176B, TMEM230, TPX2, TSPAN12, TSPAN13, TTC39A, TTR, TXNIP, UQCRQ, VAMP3, VASH1, VPS51, VSIG4, VTCN1, YES1, ZIC1, ZZEF1
